Organism: Homo sapiens
Source: Enrichr library LINCS L1000 Chem Pert
Set type: genes differentially expressed after treatment with a drug or compound
Resource: https://clue.io/

Up-regulated or higher (38):
- BAG3 (BAG cochaperone 3)
- BTG3 (BTG anti-proliferation factor 3)
- CD44 (CD44 molecule (IN blood group))
- CLDND1 (claudin domain containing 1)
- CLEC11A (C-type lectin domain containing 11A)
- DDX21 (DExD-box helicase 21)
- DKK1 (dickkopf Wnt signaling pathway inhibitor 1)
- DUSP4 (dual specificity phosphatase 4)
- ENO2 (enolase 2)
- ERAP2 (endoplasmic reticulum aminopeptidase 2)
- EXOSC4 (exosome component 4)
- F2R (coagulation factor II thrombin receptor)
- F2RL1 (F2R like trypsin receptor 1)
- FDFT1 (farnesyl-diphosphate farnesyltransferase 1)
- FOSL1 (FOS like 1, AP-1 transcription factor subunit)
- GATA3 (GATA binding protein 3)
- GATD3 (glutamine amidotransferase class 1 domain containing 3)
- GEM (GTP binding protein overexpressed in skeletal muscle)
- GLTP (glycolipid transfer protein)
- GUSBP3 (GUSB pseudogene 3)
- HBB (hemoglobin subunit beta)
- IGFBP2 (insulin like growth factor binding protein 2)
- ITM2A (integral membrane protein 2A)
- NIP7 (nucleolar pre-rRNA processing protein NIP7)
- NPIPB3 (nuclear pore complex interacting protein family member B3)
- NUTF2 (nuclear transport factor 2)
- PAWR (pro-apoptotic WT1 regulator)
- PHLDA1 (pleckstrin homology like domain family A member 1)
- PHLDA2 (pleckstrin homology like domain family A member 2)
- PLAGL1 (PLAG1 like zinc finger 1)
- RNF144A (ring finger protein 144A)
- RRAGD (Ras related GTP binding D)
- SRSF6 (serine and arginine rich splicing factor 6)
- TACC1 (transforming acidic coiled-coil containing protein 1)
- TMEM50B (transmembrane protein 50B)
- TMEM63A (transmembrane protein 63A)
- UBE2G2 (ubiquitin conjugating enzyme E2 G2)
- VCAN (versican)

Down-regulated or lower (33):
ABCC5, ACP2, ADIRF, ADRB2, AKR1C1, AKR1C2, AKR1C3, AMIGO2, ANXA1, CDKN2A, CEBPD, CFB, CLDN10, CLU, COL3A1, CTDSP2, DENND1B, GPER1, GZMB, HAPLN1, IARS2, NDFIP1, OSBPL10, PCK1, PDCD4,
RAB13, SEMA3C, STAT1, TGFA, TIAM1, TPD52L1, UCP2, WNT5A

Set: LJP005 A549 24H-SB590885-3.33
